Organism: Homo sapiens
Source: Enrichr library LINCS L1000 Chem Pert Consensus Sigs
Set type: genes differentially expressed after treatment with a drug or compound
Resource: https://maayanlab.cloud/sigcom-lincs/#/Download

Up-regulated or higher (247):
MYD88, GSK3B, TSPAN13, S100A8, GADD45B, SYBU, JADE1, CHIT1, ACSL5, RHOC, CEBPD, PAK4, MPRIP, KIF4A, TLN1, ECT2, AZGP1, CPM, ADM, NDC80, FXYD5, MAD2L1, SORT1, PLAAT4, C1QB,
TXNIP, RAB15, HSPA2, LTF, ACSL1, KRT19, UBE2C, TSC22D3, CDCA8, AURKA, PMAIP1, SCGB1A1, UCP2, CP, RARRES2, TUBB4B, HSPB1, RBP1, FOSB, PKN1, CKS2, SLC25A4, COPE, JMJD6, BCL7B,
SMAGP, HMMR, IFITM1, CCL19, KIF18B, ELN, AP1M2, DEPP1, PRKACA, CD163, NME4, RRAS, KLF6, TACC3, CCNA2, STMN1, SF3A2, TRIP13, PRKCB, ZYX, RPA2, FILIP1L, EIF1AY, F3, NNMT,
CLMN, PON3, MYBL1, SUV39H1, ICA1, TOP2A, MT1E, SMURF2, CRYAB, LMNB2, KDM5D, ARID5B, ZFP36, RPS4Y1, PXDC1, HLA-DPB1, SLPI, MYH10, TMEM176B, POMZP3, MYC, BIN1, FPR1, CPSF4, PLK1,
RBM3, CDKN3, CDK1, BIRC5, AURKB, MT1M, EPCAM, ITGA4, PRSS8, CASP3, MMP7, SCNN1A, C1QA, SELENOW, NFKBIA, TACSTD2, NELL2, SERPINA3, HLA-DMB, FOS, ARHGDIB, KLF9, SHROOM2, CCNB2, DEFB1,
RACGAP1, DDX3Y, CAV1, CTSD, SPTAN1, HMGB2, IFITM2, RRM2, PBK, DLK1, BIRC3, CKB, GINS2, ZBTB38, JADE2, WFDC2, PIMREG, SUN2, EIF5A, INTS6, SMARCD2, PDZK1IP1, IGFBP2, CCND3, PIK3R1,
HSD17B10, DKK1, ASS1, ZBTB18, RHOD, VSIG4, NRIP3, GPRC5A, IFITM3, MBNL1, TIPARP, FOXO3, BUB1, ARHGDIA, CCNF, MAP3K6, DRAP1, DBF4, SAMD4A, PSRC1, KRT23, FKBP5, SORBS3, OXTR, C3,
LCN2, CHRDL1, ENG, CTSW, OXCT1, DNAJB1, CLTB, VASP, S100A9, AK4, KRT7, HCLS1, PTTG1, GTSE1, GZMK, ADGRG2, TMSB15A, ITM2A, LMNB1, SGK1, NRN1, JUNB, EMP2, MSMB, NPY,
TRIM28, ITPK1, CAMKK2, RHOB, NEDD9, CITED2, KLF2, NCAPG, IL7R, GNB2, CENPU, ASL, PSTPIP2, EDN1, AREG, SERPING1, FLOT2, FAR2, ACOT9, CLDN3, DLGAP5, GMNN, RORA, S100A11, PXN,
PTGDS, EHD1, TTK, PLAAT3, CAV2, CDC20, PER1, NDUFB7, MGLL, EZH2, CCL20, EPB41L4B, RAMP1, ZBTB16, TPX2, ICAM2, LBH, KPNA2, LAPTM5, FAM111A, NUP50, PPP1R13L

Down-regulated or lower (246):
ABCA1 ACKR3 ADAM12 ADAMTS5 ADIRF AHCYL1 AKR1B10 AKR1C1 AKR1C2 AKR1C3 AKR7A2 ANGPTL2 ANKRD10 ANO1 ARHGAP32 ARHGEF2 ARHGEF3 ARL4C ARNT2 ASAH1 ASF1A ATF3 ATP6V0B ATP6V1C1 AZU1
BAALC BHLHE40 BHLHE41 BMP2 CA2 CADM1 CANX CASK CCNG2 CD36 CD40 CDKN1A CLC CLCN3 CLDND1 CLEC2B CNIH3 CNN3 COL14A1 COL15A1 COL3A1 COLEC12 CPE CRABP2 CREG1
CRELD2 CSNK1A1 CTSA CTSK CXADR DCTN4 DDIT3 DDX10 DNAJA3 DNAJB9 DSG3 DSTN DYRK3 DZIP1 EDEM1 EDNRA ELANE EMC2 ENPP2 ERLIN2 EVI2A FAP FGFR1 FGFR2 FKBP4
FLT1 FNDC3A FOXF1 FOXF2 FTL FZD6 FZD7 GATM GDF15 GEM GFPT1 GHITM GJA1 GLT8D2 GLUD2 GNPDA1 GNS GOLGA8H GPNMB GRIA2 HADHB HEPH HERPUD1 HEY1 HHEX
HK2 HLA-B HMOX1 HNMT HSP90B1 HSPA13 HSPA5 HSPA9 HSPD1 HTR2B HYOU1 ID1 ID3 IDH1 IER3 IFI16 IGFBP5 IL11 IL1RN IL6 INSIG1 IRF8 IVNS1ABP JCHAIN KCNJ15
LAMA4 LAMP1 LARP6 LMO4 LPXN LRIG1 LRP12 LRRC17 MAF MANF MATN2 MBOAT7 MEST MLLT11 MMP11 MMP3 MPPED2 MTMR11 MXI1 NCK1 NEU1 NFIL3 NID1 NNT NPC1
NRP1 NTRK2 OLFM4 OLFML2A PBX1 PCSK1 PDE8A PDGFD PDIA3 PDIA4 PDIA6 PDZRN3 PGAM1 PHLDA1 PLAT PLAU PLEKHA5 PLPP3 POSTN PPFIBP2 PPIF PPP1R3C PRDX3 PRNP PRRX1
PRTN3 PTGS2 PTN PTPRN2 RAB1A RAB29 RAD9A RCAN1 RNASE2 RNF128 S100P SATB2 SCD SCP2 SCPEP1 SDF2L1 SEL1L SEMA6A SERINC5 SERPINB2 SERPINB3 SERPINB4 SERPINB5 SERPINI1 SH3BP5
SLC16A1 SLC2A10 SLC2A3 SLC39A14 SLC39A6 SLC7A11 SLC7A8 SOX4 SOX9 SPG11 SPRR3 SQSTM1 SRGN SST STAM STC1 SUPV3L1 TBL1XR1 TBX3 TCF12 TCN1 TFDP1 TFF3 TFPI THBD
TKT TMEM158 TMEM230 TMEM50B TMPRSS11E TNFAIP6 TNFRSF10B TP53BP1 TPP1 TRIB3 TRPS1 TSPAN3 TSPAN7 UAP1L1 VAMP7 VGLL4 VLDLR XPO7 XYLT1 ZCCHC14 ZMIZ1

Gene set: Gallic-Acid
